# CRCGN017_MCF10A.TP53.M_24H:I08

Organism: Homo sapiens
Source: Harmonizome dataset Carcinogenome Chemical Perturbation Carcinogenicity Signatures
Set type: small molecule perturbation
Association: gene-small molecule perturbation associations by differential expression of gene following small molecule perturbation
Measurement: gene expression by L1000 assay

roxarsone 33.1 um perturbation at 24 h in MCF10A.TP53.M (Carcinogenome)

Increased expression (21):
MAMLD1, CXCR4, LAGE3, MCUR1, STK10, SQOR, OLFML2B, MICALL1, HBB, HBA1, CASP7, TUFM, CENPE, YTHDF3, LASP1, MOGAT1, CDK2AP1, CAPN1, ASH1L, DPH2, ARID4B

Decreased expression (34):
GDF15 HMG20B CYCS TCTA AKR7A2 ITFG1 NSDHL BAG3 CDC25B RBM34 TRIB3 AKR7A3 ID1 BSG HILPDA CDK18 TUBA3E FASN H2BC5 TLE5 RPF1 ENO2 MTERF3 SDC4 MXI1
CDC34 HAND1 H2BC9 EEF1A2 THAP11 TUBA3C YJU2 RNF126 ZNF557
